Organism: Homo sapiens
Source: DSigDB
Evidence: expression signature from Connectivity Map microarrays

Up in MCF7 cells (2):
- AKR1C3 (aldo-keto reductase family 1 member C3)
- HMOX1 (heme oxygenase 1)

Down in PC3 cells (30):
- ABO (ABO, alpha 1-3-N-acetylgalactosaminyltransferase and alpha 1-3-galactosyltransferase)
- ALDOB (aldolase, fructose-bisphosphate B)
- AZGP1 (alpha-2-glycoprotein 1, zinc-binding)
- CC2D1A (coiled-coil and C2 domain containing 1A)
- CDH6 (cadherin 6)
- DMP1 (dentin matrix acidic phosphoprotein 1)
- DNAJB12 (DnaJ heat shock protein family (Hsp40) member B12)
- EEA1 (early endosome antigen 1)
- EEF1D (eukaryotic translation elongation factor 1 delta)
- GABBR2 (gamma-aminobutyric acid type B receptor subunit 2)
- IFT74 (intraflagellar transport 74)
- KCND3 (potassium voltage-gated channel subfamily D member 3)
- KIF1C (kinesin family member 1C)
- LARGE1 (LARGE xylosyl- and glucuronyltransferase 1)
- MAGI2 (membrane associated guanylate kinase, WW and PDZ domain containing 2)
- NAG18
- PBRM1 (polybromo 1)
- PDLIM5 (PDZ and LIM domain 5)
- PDX1 (pancreatic and duodenal homeobox 1)
- POLH (DNA polymerase eta)
- PRB1 (proline rich protein BstNI subfamily 1)
- PTGER3 (prostaglandin E receptor 3)
- RBPMS (RNA binding protein, mRNA processing factor)
- RPGR (retinitis pigmentosa GTPase regulator)
- SIX3 (SIX homeobox 3)
- SLC11A1 (solute carrier family 11 member 1)
- SPAG8 (sperm associated antigen 8)
- SPATA1 (spermatogenesis associated 1)
- SSX1 (SSX family member 1)
- ZC3H7B (zinc finger CCCH-type containing 7B)

Up in PC3 cells (3):
- CPT1A (carnitine palmitoyltransferase 1A)
- GNS (glucosamine (N-acetyl)-6-sulfatase)
- GGA2 (golgi associated, gamma adaptin ear containing, ARF binding protein 2)

Compound: oxolamine
